Gene list: Valdecoxib_SW 1088
Species: Homo sapiens
Database: Harmonizome dataset Tahoe Therapeutics Tahoe 100M Perturbation Atlas
Description: Valdecoxib perturbation in SW 1088 cell line (Tahoe Therapeutics)
Set type: drug perturbation
Association: gene-drug perturbation associations by differential expression of gene following drug perturbation
Measurement: gene expression by RNA-seq

Increased expression (100):
HSPA5, HSP90B1, ERRFI1, NDRG1, FAM13A, EFNA5, CD44, GOLGA4, PDE4D, TTC3, CALR, NAMPT, MARCHF6, HDLBP, MYH9, COG5, KMT2E, GBE1, PJA2, GLG1, MORF4L2, FTH1, PGK1, AUTS2, RABGEF1,
PDIA4, SKIC3, EGFR, NF1, UBA6, BNIP3L, NOP58, PRELID2, SOCS5, HOOK2, RND3, CANX, CLMP, PAPSS2, RNF145, LRRFIP1, PTPN12, ZBTB20, COL11A1, PGM3, IQGAP1, ATP13A3, RAB6A, TMF1, GRB10,
ZFAND3, VEGFC, LIMS1, DSCAM, ITGB1, NMT1, UBR4, SEC23A, KCNMA1, ARRDC3, TENT5A, CADM1, F3, OSBPL8, SEC24D, AKAP13, ELL2, FAM13B, SLC5A3, TRA2A, SMYD3, ABI1, HNRNPU, VEGFA, FTL,
COPB2, ACTR2, JMJD1C, ABL1, RARS1, PTGES2, KMT2A, ARB2A, MED13L, CD109, DARS1, INSIG2, BACE2, SLC4A7, POM121, UMAD1, DPP10, STT3A, ITGA3, AKAP9, SLC35F5, RB1, RRBP1, SRP54, PCNX1

Decreased expression (100):
TGFBI, HLA-B, MT2A, TIMP3, PHLDA1, TMSB10, GAPDH, CALU, RPLP1, RUNX1, TPT1, LOXL2, SPARC, FAT1, COL1A2, MYO10, SMAD3, CDK6, DCBLD2, ACTG1, IL6, COL1A1, SERPINE1, USP34, EGR1,
FSCN1, INHBA, UBC, MAML2, PLOD1, FHIT, CYP1B1, RPL35A, SRPK2, IL6ST, EEF2, TANC2, WAC, SNX6, PNRC1, CEP290, RPL23, ALCAM, RPL27A, RPS19, RASAL2, KLF7, STC1, GNB2, YWHAZ,
ARF4, PPP6R3, TCF12, HNRNPA2B1, ESYT2, MAP4K5, RAI14, RPL36, TRIO, WTAP, GLIS3, PI3, HP1BP3, PARD3, HLA-C, COL7A1, AKR1B1, PRSS23, KBTBD2, RPS6, AGAP1, LOX, HS2ST1, GPC6, ROBO1,
BBS9, TM4SF1, QKI, FN1, IGFBP7, RPL31, BTN3A3, ANKIB1, TNFRSF10B, LMO7, IRF1, SOS1, TUBA1C, RPL37, CALD1, FOSL1, GSN, C1R, UTRN, HNRNPK, COL6A1, TBC1D5, RPS4X, CD63, ATN1
